# CPC006 NCIH1694 6H-zm 336372-102.71

Organism: Homo sapiens
Source: Enrichr library LINCS L1000 Chem Pert
Set type: genes differentially expressed after treatment with a drug or compound
Resource: https://clue.io/

Up-regulated or higher (85):
CERS4, ZZEF1, CD7, ZNRF4, IGHM, MNAT1, NUBP2, ZNF839, PTPRC, IMPG1, COPZ2, ARHGDIA, DEK, HSPH1, ABCD3, S100A13, FERMT2, ATP6V1E1, SIRT3, NALF2, ZZZ3, HSP90B1, BSPRY, COCH, ZNF586,
EI24, SLC14A2, ADAMTS8, ZSCAN12, CEP76, CRYZ, ARIH1, CFH, NOX4, POU3F2, FOXC2, NOX5, ZSCAN16, BMP10, CLCNKB, CCL25, MELK, DERA, GRM4, C2CD5, C5, ADH5, ASRGL1, BTF3P11, ZYX,
EPOR, CLU, ATXN2L, POLR1HASP, TRIM13, MIA2, AASS, DICER1, DDX31, ZNHIT1, ZNF84, ZPBP, CEP68, HTR3A, ITCH, FOXJ2, CD4, ZNF93, ZP2, CAPRIN2, ATAD2, WDR26, LOXL1, CTNNA1, RTN3,
DKC1, CYP51A1, DMWD, CLN8, ZRSR2, SLC27A3, CLEC16A, CALU, ENSA, KRIT1

Down-regulated or lower (58):
ADA, ADAM28, ADRA1A, AKAP13, ALOX5AP, AMZ2, ARHGAP28, BAD, BAZ2A, BCLAF1, BEND5, BRD4, BTD, C2orf68, CA12, CACNA1C, CACYBP, CAD, CD81, CD84, CDH17, CDH4, CDK10, CDKN2A, CILP,
CSRP1, CYP2C9, DCPS, DLGAP1, DSG2, ECEL1, EPS8, FAM234B, FZD7, G6PC2, IL16, ITGB3, KANSL1L, LARP1, LHX1, MYO1F, NPAS1, NPBWR2, NR2F6, PMP22, PMPCA, PNLIPRP2, PRY, RAB11FIP2, RARB,
SLCO5A1, ST3GAL6, TWF2, ZNF821, ZNF83, ZNF862, ZWILCH, ZXDC
